CPC006 VCAP 24H-phorbol-12-myristate-13-acetate (pma)-10.0
Homo sapiens, Enrichr library LINCS L1000 Chem Pert

Set type: genes differentially expressed after treatment with a drug or compound
Resource: https://clue.io/

Up-regulated or higher (47):
AASS, ACSF2, ADCY9, ADH5, AKAP13, AKT1, ANGEL2, API5, ATP6V0E1, AURKA, CA4, CAPN10, CCND1, CD81, CDC25B, CDKN2D, CEP97, CLN5, DNMT1, FERMT2, GJD2, GNG13, HDAC6, HESX1, HTRA1,
IL17RB, IL6ST, IQGAP1, LAX1, MAPKBP1, MSX1, NPEPL1, NQO2, NTRK2, PIP, PIP4K2A, PKLR, PPFIBP2, PPIA, RPA1, RREB1, SFRP1, SKIC2, SNHG20, TP53, ULK2, XBP1

Down-regulated or lower (38):
NPAS2, ATP6V1D, DSG2, CA12, NAXD, ADGRE3, CHD9, PSG6, CDK2, CASP1, CALR, ATRN, FBXO38, SMC4, CORO1A, ABAT, BATF, DENND3, RAB31, H2AC6, CHI3L1, CLTCL1, CHMP6, AGGF1, IGFBP1,
COL18A1, DNAJC9, GOLGB1, CCPG1, CHST3, PDIA6, IGFBP2, DCAF6, BAZ2A, RAI14, C6orf62, PIN1, NIPSNAP1
